Gene list: Turner syndrome DOID-3491 human GSE58435 sample 1059
Species: Homo sapiens
Database: Enrichr library Disease Perturbations from GEO
Study: GSE58435
Set type: genes differentially expressed in disease samples or models against controls
Resource: http://www.ncbi.nlm.nih.gov/geo/

Up-regulated or higher (328):
CCS, LOC100132731, SERPINB9P1, DNAJC14, IFI35, NT5DC1, DEF6, PRDM9, SLC16A8, PEX39, HBG2, NUDT11, MINDY4, CHIC2, KIAA1614-AS1, LEP, SH2D4A, ORMDL3, TRIM47, PFKFB4, TRANK1, STIL, C8orf48, BCL9, SGCG,
LDAF1, POLE, TSPYL5, KLK13, KCNQ5, HUNK, EIF3J-DT, SERPINB7, ART4, LOC440602, LOC286009, TMLHE-AS1, WDR53, LOC646014, FYCO1, SELENOF, LOC157562, CER1, PGBD1, ASB16, AP5Z1, MVD, DCUN1D2, IKZF5, ZNF717,
DCUN1D3, TLCD3A, PPP1R14A, FAM174A, TTLL12, MED9, KCNJ2, NKAP, GATB, PARP9, TMEM203, ACAD8, RPPH1, KRTAP2-2, BCAS2, MCEE, RBM42, LOC100510451, ADAMTSL5, LOC150776, RAB30-DT, SEMA4B, RXYLT1, ZNF285, SNX30,
KRT77, LINC00992, PAX8-AS1, DNAJB11, LRRC56, LSP1, IVL, ARHGEF34P, PLAT, RPP21, LINC01087, H3-4, ENO2, BTBD17, LY96, LOC100506935, HMMR-AS1, LOC100506295, PPT1, LOC283683, RPS6KC1, ENKUR, ZBTB3, GNGT1, LOC100507197,
IGFBP5, SLC25A10, TYROBP, H4C15, PRRT3, ORC5, NTHL1, EIF4EBP3, LOC100506802, DHRS3, KLHDC9, SLC27A5, RNF126P1, STARD4, DNAAF2, LRFN3, STK16, DIO2-AS1, LOC101929229, CNOT10, BCKDHA, WBP2, KRT24, POLR3F, TESK2,
LOC219688, WNT10B, CDK20, GAL3ST1, C20orf96, LOC100510697, CDON, DENND1C, VKORC1L1, TOPORS, USP10, XKR8, PABIR1, ATF7IP2, DNAAF11, MID1IP1, NRIP2, PLAC8L1, IER2, FBXL2, PHF23, HMG20B, SWSAP1, TSPAN33, HINFP,
CA11, PNPLA6, PNMA8A, LOC100506318, MAP2K6, TMTC4, PTRH2, PYGL, ZMAT2, KIR2DL5A, TMPRSS11B, SLC39A1, GSTT1, LOC541473, IL12A-AS1, BICRAL, GPX3, TXNDC5, LOC348162, KIF26A, MUTYH, HS3ST3A1, C16orf89, PCDHGA12, ZGPAT,
SLC25A1, ZNF57, RERG, LINC00330, CHUK, CCL25, BAGE4, PLIN3, ZNF597, CARM1, PARP12, SMCR5, PERM1, ZFAND2A, KIAA1328, CRYBG1, LOC729839, CBX7, LOC284570, MRPL12, HTRA1, UBL7-DT, SERPINH1, THBS2, ATG14,
SYNE4, PRR5-ARHGAP8, PNMT, ZNF571, OXT, FDXR, TBKBP1, CBFA2T3, PI3, ATOSA, LOC100506125, TM7SF2, PKDCC, TGM1, CORO1B, PKD2, SLC9A3-OT1, RNF217, LINC00543, LOC731852, ALX4, XRCC2, SETDB1, UCMA, GJB2,
KLHL15, CEP131, CRISP3, NIPAL2, MFAP4, ZNF263, SLC35B2, BCL7C, SCMH1, DBNL, H1-5, SETD1B, PPWD1, SPAST, CARD6, LOC286437, STAMBP, SLC25A28, P3H4, UBE2DNL, PRAMEF12, PRPF38B, PPRC1, CDK11A, ZNF184,
LRBA, CRYBB2, CASP5, SLCO2A1, ANKRD35, ZMYND12, ROBO1, ZFYVE27, ZNF721, S100G, OR2A4, SH2B2, TMPRSS11E, CTAGE9, ZNF616, VPS37B, ZNF35, LINC00520, C1D, TAF1A, ZNF823, INTS15, FBRSL1, PRKXP1, FCGR2B,
OTUD6B, PITX2, NCKAP1L, LOC100131316, TBX19, CYP27C1, CRNDE, GLI4, LOC100288985, LOC152225, WNT8B, ENOX1, LOC375196, SLC26A11, ZNF155, LINC00587, NEMP2, TRAPPC6A, DBH-AS1, ETNPPL, RPP38, C4orf36, DNAAF1, SHROOM2, GUCY1B1,
SCAND3, SSUH2, RARRES2, PMAIP1, ZNF2, GMDS, LOC100287098, LOC401585, TCF7L1, NPM3, CEMIP, GPI, DLK1, CERS1, ALG12, NES, MEIS3P1, IGL, KCTD16, AGPAT4, THOP1, C1orf216, WASHC5, TTC19, TXNDC12,
PLAUR, ZNF296, C1orf105

Down-regulated or lower (272):
AAAS, ABCC2, ABHD14A, ACD, ADCY6, AGXT2, AIRE, AKR1B1, AMIGO1, ANKRD13B, AOC1, APEX2, AQP10, ARHGAP45, ARL5C, ARPC1B, ARRDC2, ATP12A, B3GALT4, BATF2, BRICD5, BTF3P13, C1orf74, C3P1, CA1,
CALHM1, CCDC9B, CCL1, CCL17, CCL22, CCN1, CD200, CDCA5, CDIPTOSP, CDK5RAP1, CDX1, CDX2, CEBPB, CEND1, CEP55, CERCAM, CFHR1, CHMP7, CHODL, CHRDL1, CIMAP3, CINP, CLCN2, CLCN6, CLDN10-AS1,
CLEC2D, CLHC1, CLUL1, CMYA5, COPZ2, CPA5, CPVL, CSF2RB, CSNK1A1P1, CTRL, CXCL3, CYP4V2, DDX19B, DDX43, DHCR24, DHDH, DMAP1, DPH3P1, DPP3, DPY19L3, EIF2AK4, EIPR1, EMB, EPHA5-AS1, EPHX2,
EPR1, ETFRF1, EXOSC5, FABP2, FAHD2B, FAM149A, FAM167A, FAM187B, FAM3B, FBXO25, FCN1, FGR, FIBP, FLJ11710, FLJ13744, FLJ42351, FOXN2, FRMPD1, GABRR3, GCNT4, GFUS, GGT6, GOLGA8H, GPR62, GRAMD1B,
GREP1, GRN, HCAR3, HHIP-AS1, HPGDS, HRCT1, HYPK, IDI2-AS1, IFNLR1, IL25, ISG20, ISOC2, ISX, JMY, KAT8, KCNMB3, KCTD11, KCTD13, KIAA0894, KLRB1, LAG3, LAMA5-AS1, LAMB2, LINC00857, LINC01213,
LINC02870, LOC100128334, LOC100129436, LOC100130837, LOC100130998, LOC100131283, LOC100132207, LOC100132735, LOC100133461, LOC100287024, LOC100288893, LOC100289297, LOC100291393, LOC100506016, LOC100506236, LOC100506354, LOC100506821, LOC100507237, LOC100507286, LOC100507603, LOC100509703, LOC100996251, LOC101927164, LOC101928476, LOC101929224,
LOC101929312, LOC101929504, LOC101929705, LOC202025, LOC286382, LOC440570, LOC729870, LOC90784, LRGUK, LRRN4CL, LSMEM2, LYPD6B, MAFG-AS1, MAGEE1, MAGEH1, MALRD1, MASTL, MCAT, MEG8, MIA, MMP10, MRPL58, MSRA, MST1, MTERF3,
MTTP, NKD2, NOCT, NOL8, NOP14, NPHS1, NPHS2, NTAQ1, OCLM, OLFM3, PCDH1, PCDHB8, PCP4, PCSK1N, PGLYRP4, PHOX2A, PIK3CD-AS1, PIMREG, PIP4P2, PIR, PLK5, PLPPR4, PON3, POPDC1-AS1, PPP1R14C,
PRKACG, PRKAR2B, PRKG2, PRORP, PRR12, PRRG1, PTPN13, PVRIG, QPCT, RAB23, RAD54L, RGS17, RGS7BP, RRN3P3, SACK1F, SCAMPER, SCARNA17, SCUBE2, SERPINB12, SGCZ, SHANK2-AS2, SIAH2, SLC22A4, SLC43A1, SLC5A5,
SMAD5-AS1, SNORA28, SOD3, SPACA1, SPC24, SPEM1, SPI1, SPINK4, SRRD, STAT4, STYK1, TELO2, TEX46, THSD7B, TIGD3, TLX3, TM4SF20, TMEM128, TMEM61, TPRN, TRIM45, TRIML2, TRPV1, TRPV3, TTC21B,
TUBAL3, TUNAR, TYRP1, UBD, UNC5D, USB1, UTP14C, VN1R3, VPREB1, WHAMM, XAGE3, YARS2, ZBED8, ZBTB7C-AS2, ZC3H10, ZDHHC6, ZFYVE19, ZNF469, ZNF70, ZNF791, ZNF835, ZSCAN12P1
